Organism: Homo sapiens
Source: Enrichr library LINCS L1000 Chem Pert Consensus Sigs
Set type: genes differentially expressed after treatment with a drug or compound
Resource: https://maayanlab.cloud/sigcom-lincs/#/Download

Up-regulated or higher (244):
ABCA2, ABCC3, ABCG2, ACSF2, ACTC1, ADCY1, AGAP1, AHI1, ALDH1A1, ANGPT1, ANGPTL4, ANOS1, AP5M1, APOD, ASNS, ASS1, ATG3, AUTS2, BAALC, BATF3, BCL11B, BMP2, C1QTNF3, CA2, CACNB2,
CASP10, CCL2, CCN3, CCNB1, CD163, CD34, CDK1, CGA, CHGB, CHI3L1, CHMP4A, CHN1, CHRM3, CHST2, CLEC4A, CLEC7A, CLIC4, CNPY3, COTL1, COXFA4L2, CPD, CSGALNACT1, CST1, CTSV, CWC25,
CXCL5, CYP1B1, DEPTOR, DHDDS, DHX40, DLGAP5, DMPK, DNAJC12, DROSHA, DSP, E2F2, EFHD2, EML3, ENO2, EPHA3, FAM117A, FBN2, FCGBP, FGFR3, FOXG1, FTH1, FYB1, GALC, GALNT10, GALNT12,
GLDC, GLUL, GRIA2, GSTA4, GTPBP8, HLA-DMA, HLA-DMB, HMG20B, HMGCS1, HSD17B8, IER5, IFT20, IKBKE, IL17RB, IMPA2, INSM1, IPCEF1, ITGAM, ITM2A, JUNB, JUP, KIF5C, KRAS, LACTB2, LDHB,
LGALS8, LGR5, LPCAT1, LRIG1, LTBP3, LUC7L3, LY75, LYPD3, MACF1, MAGEA1, MAGEA12, MAGEA3, MAGEA6, MAN1C1, MAP7, MAST4, MCF2L, MGAT4A, MICU2, MIPEP, MKNK1, MLLT11, MLLT3, MMP12, MREG,
MRPS16, MUC5B, NCALD, NDRG1, NEBL, NELL2, NFE2L3, NFKB2, NMD3, NOVA1, NPIPB3, NTRK2, OARD1, OGDH, OGDHL, OLR1, PAK1, PAQR6, PBXIP1, PCDH9, PCSK1, PDZK1IP1, PERP, PFKP, PGGHG,
PHLDA2, PIK3CA, PIK3R1, PLEKHB1, PLOD2, PLSCR1, PLXND1, POLR1D, POSTN, POU4F1, PRAME, PROM1, PRR5, PSMC6, PSMD3, PTN, PTP4A1, PUF60, QPCT, RAB5C, RALGDS, RBM47, RCBTB1, RELB, RGS2,
RNF19B, RORA, RUFY2, S100P, SAP18, SCAF4, SCRG1, SELENOT, SERPINA1, SERPINB9, SERPINI1, SGPP1, SHC1, SIX2, SLC11A2, SLC2A3, SLC38A6, SLC4A4, SLC7A5, SMARCD2, SMC1A, SNRNP70, SOD2, SPINK2, SPINT2,
SPRY2, SPTBN1, STUB1, STX1A, SULT1C2, SUPV3L1, SYNGR3, TAGLN2, TARBP1, TBC1D31, TFB2M, TFEC, TIMM22, TIMM9, TLR2, TMEM14A, TNFAIP2, TNFRSF10B, TNIK, TPD52L1, TRAF5, TRAPPC3, TRAPPC6A, TRAT1, TRIB2,
TRIM29, TRIP6, TSPYL5, TWF1, TXNIP, UBA5, UBE2S, UBL3, UBQLN2, UGT8, UTP18, VEGFA, VPS45, WDTC1, WSB1, XYLT1, ZC3H13, ZMIZ1, ZMYM2

Down-regulated or lower (250):
ABCA1, ADAM19, ADH1B, ADH1C, ADIPOR2, ADIRF, ADORA2B, AEBP1, AGL, AKAP12, ALB, ALCAM, ALDH1A2, ALDH1A3, AMBP, AMIGO2, ANXA3, AOC3, AOX1, APOA1, APOB, APOC2, ARHGAP25, ARHGAP29, ARMCX2,
ASPN, ATP5PD, AZU1, BAZ1A, BEX3, BID, BTG2, C3, C7, CAPZA1, CCN2, CD1D, CD302, CDC42EP4, CES1, CFD, CFI, CHRDL1, CHST15, CILP, CLEC2B, CLEC3B, CLIC5, CLU, CMTM6,
CNDP2, CNIH4, CNN3, COL3A1, COQ8A, CRELD2, CRK, CSDE1, CSTA, CTNND1, CTSG, CXCL14, CYB5A, CYP4B1, DCAF10, DCN, DCXR, DEFB1, DHCR24, DIPK1A, DKK3, DNAJA1, DNAJA3, DYNLT1, EEF1A2,
EFHD1, EIF5, ELANE, EMX2, ENO3, EVI5, F3, FABP1, FABP4, FAM171A1, FASN, FBXW11, FCN3, FHL1, FLRT3, FST, G0S2, GAS1, GBE1, GHR, GNAS, GNG5, GPRC5A, GPX3, GRAMD2B,
GRHPR, GSPT2, GSTM3, GUK1, GULP1, HAL, HNMT, HPRT1, HSD17B6, ID1, IDH2, IFI16, IFI27, IGF1, IL13RA2, ISG15, ITGAE, ITIH3, JADE3, JAG1, JCHAIN, JPT1, JRKL, KRCC1, KRT18,
KRT19, LAMA3, LAMP5, LAPTM5, LDB2, LGALS3BP, LHFPL6, LPXN, LRRC17, LUM, LY96, LYPD1, LYZ, MAT2B, MECOM, MICAL2, MMRN1, MOSPD1, MRPL19, MRPL58, MRPS7, MS4A3, MSLN, MT1E, MT1F,
MT1G, MT1H, MT1HL1, MT2A, MX1, MYD88, MYH11, NETO2, NID1, NOTCH2, NR2F1, NR2F2, NUP85, NVL, OGN, OLFM1, OPHN1, ORM1, OSBPL9, PALMD, PDGFC, PDGFRA, PKN2, PLAT, PLN,
PLPBP, PLS3, PPP1R3C, PRKAR2B, PRTN3, PTGIS, RAB5IF, RAI14, RARRES2, RASSF2, RBBP8, RBMS1, RBP1, RECK, RFC5, RFNG, RGCC, RNASE2, RNASE3, RNH1, RPS6KA2, RRAS2, RUVBL1, S100A2, SAA4,
SCGB2A2, SCNN1A, SELENOP, SERPINA3, SERPINA5, SERPIND1, SERPINF1, SFRP4, SH3GLB1, SLC16A5, SLC24A3, SLC2A10, SLC38A2, SLC43A3, SLC7A11, SLPI, SNX7, SORD, SPARC, SPARCL1, SRGN, STAP2, STAR, SYNGR2, TACC1,
TACSTD2, TBC1D9, TCEAL9, TESK1, TFPI, THBS1, TIMP3, TLR4, TM4SF1, TMED5, TMEM45A, TNNI1, TOMM34, TOR4A, TPSAB1, TPSB2, TRIM22, TSPAN1, VNN1, VPS28, WAC, WT1, ZEB1, ZFPM2, ZSCAN31

Gene set: Dinorcitalopram-Oxalate
